Organism: Homo sapiens
Source: Harmonizome dataset LINCS L1000 CMAP Signatures of Differentially Expressed Genes for Small Molecules
Set type: small molecule perturbation
Association: gene-small molecule associations by differential expression of gene following small molecule perturbation
Measurement: gene expression by L1000 assay

Increased expression (71):
- MDK (midkine)
- S100P (S100 calcium binding protein P)
- ABCC3 (ATP binding cassette subfamily C member 3)
- CRISPLD2 (cysteine rich secretory protein LCCL domain containing 2)
- TSC22D3 (TSC22 domain family member 3)
- RAMP1 (receptor activity modifying protein 1)
- ASNS (asparagine synthetase (glutamine-hydrolyzing))
- ATF3 (activating transcription factor 3)
- KRT19 (keratin 19)
- IARS1 (isoleucyl-tRNA synthetase 1)
- MSLN (mesothelin)
- RARRES1 (retinoic acid receptor responder 1)
- MAN1A1 (mannosidase alpha class 1A member 1)
- AKR1C1 (aldo-keto reductase family 1 member C1)
- MPO (myeloperoxidase)
- TSKU (tsukushi, small leucine rich proteoglycan)
- ISLR (immunoglobulin superfamily containing leucine rich repeat)
- LPL (lipoprotein lipase)
- PROM1 (prominin 1)
- OSR2 (odd-skipped related transciption factor 2)
- AKR1C2 (aldo-keto reductase family 1 member C2)
- DDIT4 (DNA damage inducible transcript 4)
- LHFPL2 (LHFPL tetraspan subfamily member 2)
- IFRD1 (interferon related developmental regulator 1)
- SLC7A11 (solute carrier family 7 member 11)
- AKR1C3 (aldo-keto reductase family 1 member C3)
- DCN (decorin)
- RAP1GAP (RAP1 GTPase activating protein)
- AZU1 (azurocidin 1)
- CDK6 (cyclin dependent kinase 6)
- ASPN (asporin)
- PSAT1 (phosphoserine aminotransferase 1)
- MFAP5 (microfibril associated protein 5)
- DNAJC12 (DnaJ heat shock protein family (Hsp40) member C12)
- TM4SF1 (transmembrane 4 L six family member 1)
- PRAF2 (PRA1 domain family member 2)
- NUCB2 (nucleobindin 2)
- FCGBP (Fc gamma binding protein)
- DACH1 (dachshund family transcription factor 1)
- HMOX1 (heme oxygenase 1)
- SOX9 (SRY-box transcription factor 9)
- C1S (complement C1s)
- VTCN1 (V-set domain containing T cell activation inhibitor 1)
- CARMIL1 (capping protein regulator and myosin 1 linker 1)
- TSPAN7 (tetraspanin 7)
- FABP4 (fatty acid binding protein 4)
- SPINK1 (serine peptidase inhibitor Kazal type 1)
- PDGFRA (platelet derived growth factor receptor alpha)
- LCN2 (lipocalin 2)
- CYP1A1 (cytochrome P450 family 1 subfamily A member 1)
- SFRP4 (secreted frizzled related protein 4)
- AKR1B10 (aldo-keto reductase family 1 member B10)
- CTH (cystathionine gamma-lyase)
- COMP (cartilage oligomeric matrix protein)
- SEL1L3 (SEL1L family member 3)
- PHGDH (phosphoglycerate dehydrogenase)
- ASS1 (argininosuccinate synthase 1)
- ATF4 (activating transcription factor 4)
- CARS1 (cysteinyl-tRNA synthetase 1)
- VAT1 (vesicle amine transport 1)
- TXNRD1 (thioredoxin reductase 1)
- E2F2 (E2F transcription factor 2)
- CXCL8 (C-X-C motif chemokine ligand 8)
- SERPINF1 (serpin family F member 1)
- GABRP (gamma-aminobutyric acid type A receptor subunit pi)
- BTG1 (BTG anti-proliferation factor 1)
- VPS28 (VPS28 subunit of ESCRT-I)
- GAS1 (growth arrest specific 1)
- CHAC1 (ChaC glutathione specific gamma-glutamylcyclotransferase 1)
- STC2 (stanniocalcin 2)
- PTGES (prostaglandin E synthase)

Decreased expression (29):
- CXCL10 (C-X-C motif chemokine ligand 10)
- ADCY1 (adenylate cyclase 1)
- CSRP1 (cysteine and glycine rich protein 1)
- GINS2 (GINS complex subunit 2)
- FASN (fatty acid synthase)
- FGL2 (fibrinogen like 2)
- ENPP2 (ectonucleotide pyrophosphatase/phosphodiesterase 2)
- LRIG1 (leucine rich repeats and immunoglobulin like domains 1)
- SFTPA2 (surfactant protein A2)
- SERPINA1 (serpin family A member 1)
- SERPINB9 (serpin family B member 9)
- PHLDA2 (pleckstrin homology like domain family A member 2)
- MSMO1 (methylsterol monooxygenase 1)
- HLA-DQA1 (major histocompatibility complex, class II, DQ alpha 1)
- MYBL1 (MYB proto-oncogene like 1)
- ATP6V1D (ATPase H+ transporting V1 subunit D)
- ABCC6 (ATP binding cassette subfamily C member 6)
- DPYSL2 (dihydropyrimidinase like 2)
- FDFT1 (farnesyl-diphosphate farnesyltransferase 1)
- GCH1 (GTP cyclohydrolase 1)
- SPINK5 (serine peptidase inhibitor Kazal type 5)
- AP2S1 (adaptor related protein complex 2 subunit sigma 1)
- EIF2S1 (eukaryotic translation initiation factor 2 subunit alpha)
- 1060P11.3
- PLOD2 (procollagen-lysine,2-oxoglutarate 5-dioxygenase 2)
- ADM (adrenomedullin)
- INSIG1 (insulin induced gene 1)
- CD200 (CD200 molecule)
- PHACTR2 (phosphatase and actin regulator 2)

Set: BRD-K86492010_-666_MCF7_24.0_h_10.0_um
